isosorbide
Homo sapiens, DSigDB

Evidence: expression signature from Connectivity Map microarrays

Down in HL60 cells (2):
CCL2, LINC00273

Up in HL60 cells (12):
- ADORA3 (adenosine A3 receptor)
- AREG (amphiregulin)
- CCL20 (C-C motif chemokine ligand 20)
- FKBP5 (FKBP prolyl isomerase 5)
- FLT3 (fms related receptor tyrosine kinase 3)
- IL1R2 (interleukin 1 receptor type 2)
- KLF9 (KLF transcription factor 9)
- PER1 (period circadian regulator 1)
- RHOH (ras homolog family member H)
- SDC2 (syndecan 2)
- TPST1 (tyrosylprotein sulfotransferase 1)
- TSC22D3 (TSC22 domain family member 3)
